BRD-K65006048
Homo sapiens, Harmonizome dataset LINCS L1000 CMAP Chemical Perturbation Consensus Signatures

Set type: small molecule perturbation
Association: gene-small molecule associations by differential expression of gene following small molecule perturbation
Measurement: gene expression by L1000 assay

Increased expression (63):
- HS2ST1 (heparan sulfate 2-O-sulfotransferase 1)
- CCZ1B (CCZ1B vacuolar protein trafficking and biogenesis associated)
- ZNF155 (zinc finger protein 155)
- ZDHHC6 (zDHHC palmitoyltransferase 6)
- EPB41L2 (erythrocyte membrane protein band 4.1 like 2)
- VEZT (vezatin, adherens junctions transmembrane protein)
- DRD1 (dopamine receptor D1)
- LMO3 (LIM domain only 3)
- CNNM1 (cyclin and CBS domain divalent metal cation transport mediator 1)
- SSH1 (slingshot protein phosphatase 1)
- SCAF4 (SR-related CTD associated factor 4)
- CD163 (CD163 molecule)
- REPS1 (RALBP1 associated Eps domain containing 1)
- KLHL28 (kelch like family member 28)
- PRMT8 (protein arginine methyltransferase 8)
- CA11 (carbonic anhydrase 11 (inactive))
- MBTD1 (mbt domain containing 1)
- TNRC6B (trinucleotide repeat containing adaptor 6B)
- EIF5 (eukaryotic translation initiation factor 5)
- TDRD1 (tudor domain containing 1)
- SHC3 (SHC adaptor protein 3)
- PTGS2 (prostaglandin-endoperoxide synthase 2)
- GRM6 (glutamate metabotropic receptor 6)
- LAMP3 (lysosome associated membrane protein 3)
- ATG16L1 (autophagy related 16 like 1)
- GUSBP3 (GUSB pseudogene 3)
- SDC3 (syndecan 3)
- CD44 (CD44 molecule (IN blood group))
- AOC3 (amine oxidase copper containing 3)
- SYTL2 (synaptotagmin like 2)
- PCP4 (Purkinje cell protein 4)
- GTF2H3 (general transcription factor IIH subunit 3)
- GLUL (glutamate-ammonia ligase)
- ZNF224 (zinc finger protein 224)
- PAM (peptidylglycine alpha-amidating monooxygenase)
- SAMD14 (sterile alpha motif domain containing 14)
- KCND3 (potassium voltage-gated channel subfamily D member 3)
- H1-6 (H1.6 linker histone, cluster member)
- DLGAP1 (DLG associated protein 1)
- ABHD18 (abhydrolase domain containing 18)
- ZNF160 (zinc finger protein 160)
- PATJ (PATJ crumbs cell polarity complex component)
- CYP2R1 (cytochrome P450 family 2 subfamily R member 1)
- INPP5A (inositol polyphosphate-5-phosphatase A)
- TESC (tescalcin)
- SLC35E1 (solute carrier family 35 member E1)
- ATP8B1 (ATPase phospholipid transporting 8B1)
- DGCR5 (DiGeorge syndrome critical region gene 5)
- DCLRE1B (DNA cross-link repair 1B)
- RGS17 (regulator of G protein signaling 17)
- KCNA4 (potassium voltage-gated channel subfamily A member 4)
- MSI1 (musashi RNA binding protein 1)
- TM7SF2 (transmembrane 7 superfamily member 2)
- GRIN2C (glutamate ionotropic receptor NMDA type subunit 2C)
- ZNF79 (zinc finger protein 79)
- MC5R (melanocortin 5 receptor)
- UROS (uroporphyrinogen III synthase)
- NPY5R (neuropeptide Y receptor Y5)
- CCDC86 (coiled-coil domain containing 86)
- CEP295 (centrosomal protein 295)
- SLC24A3 (solute carrier family 24 member 3)
- KLHL27 (kelch like family member 27)
- COLQ (collagen like tail subunit of asymmetric acetylcholinesterase)

Decreased expression (41):
- SYNGR3 (synaptogyrin 3)
- IKZF1 (IKAROS family zinc finger 1)
- MEF2C (myocyte enhancer factor 2C)
- CDH16 (cadherin 16)
- KLHL9 (kelch like family member 9)
- WASHC4 (WASH complex subunit 4)
- PLCG2 (phospholipase C gamma 2)
- MOG (myelin oligodendrocyte glycoprotein)
- AQP6 (aquaporin 6)
- RPS6 (ribosomal protein S6)
- PLCL1 (phospholipase C like 1 (inactive))
- TLL2 (tolloid like 2)
- MPI (mannose phosphate isomerase)
- PMM2 (phosphomannomutase 2)
- CYB561 (cytochrome b561)
- CDC42 (cell division cycle 42)
- RUVBL1 (RuvB like AAA ATPase 1)
- GVINP1 (GTPase, very large interferon inducible pseudogene 1)
- TP53BP1 (tumor protein p53 binding protein 1)
- FOXI1 (forkhead box I1)
- TLR4 (toll like receptor 4)
- SLC3A1 (solute carrier family 3 member 1)
- RAB35 (RAB35, member RAS oncogene family)
- TBP (TATA-box binding protein)
- RPAP3 (RNA polymerase II associated protein 3)
- PIK3CG (phosphatidylinositol-4,5-bisphosphate 3-kinase catalytic subunit gamma)
- MAML3 (mastermind like transcriptional coactivator 3)
- COX4I1 (cytochrome c oxidase subunit 4I1)
- TGFBR2 (transforming growth factor beta receptor 2)
- CAAP1 (caspase activity and apoptosis inhibitor 1)
- QTRT1 (queuine tRNA-ribosyltransferase catalytic subunit 1)
- CEP43 (centrosomal protein 43)
- ARSL (arylsulfatase L)
- SFSWAP (splicing factor SWAP)
- GPATCH2 (G-patch domain containing 2)
- MAK16 (MAK16 homolog)
- P2RY13 (purinergic receptor P2Y13)
- HSD17B8 (hydroxysteroid 17-beta dehydrogenase 8)
- COL5A3 (collagen type V alpha 3 chain)
- MOB3B (MOB kinase activator 3B)
- MYO15B (myosin XVB)
